CPC010 A549 6H-corticosterone-10.0
Homo sapiens, Enrichr library LINCS L1000 Chem Pert

Set type: genes differentially expressed after treatment with a drug or compound
Resource: https://clue.io/

Up-regulated or higher (57):
- ABCD3 (ATP binding cassette subfamily D member 3)
- ACSBG1 (acyl-CoA synthetase bubblegum family member 1)
- ADH5 (alcohol dehydrogenase 5 (class III), chi polypeptide)
- ARFIP1 (ARF interacting protein 1)
- ARHGAP22 (Rho GTPase activating protein 22)
- ARID5B (AT-rich interaction domain 5B)
- ASB4 (ankyrin repeat and SOCS box containing 4)
- ATP2B2 (ATPase plasma membrane Ca2+ transporting 2)
- BPIFA1 (BPI fold containing family A member 1)
- BTBD2 (BTB domain containing 2)
- BTF3P11 (basic transcription factor 3 pseudogene 11)
- C11orf71 (chromosome 11 open reading frame 71)
- CCDC59 (coiled-coil domain containing 59)
- CCKBR (cholecystokinin B receptor)
- CD86 (CD86 molecule)
- CENPS (centromere protein S)
- CIAPIN1 (cytokine induced apoptosis inhibitor 1)
- COPZ2 (coat protein complex I subunit zeta 2)
- CSNK1A1 (casein kinase 1 alpha 1)
- CYP17A1 (cytochrome P450 family 17 subfamily A member 1)
- CYP1A2 (cytochrome P450 family 1 subfamily A member 2)
- CYP51A1 (cytochrome P450 family 51 subfamily A member 1)
- CYTH1 (cytohesin 1)
- DNAH3 (dynein axonemal heavy chain 3)
- DRD1 (dopamine receptor D1)
- EEF1A1 (eukaryotic translation elongation factor 1 alpha 1)
- ELAC2 (elaC ribonuclease Z 2)
- ERAP1 (endoplasmic reticulum aminopeptidase 1)
- ESR1 (estrogen receptor 1)
- GFI1 (growth factor independent 1 transcriptional repressor)
- GLP2R (glucagon like peptide 2 receptor)
- GOSR1 (golgi SNAP receptor complex member 1)
- GRIN1 (glutamate ionotropic receptor NMDA type subunit 1)
- GRM5 (glutamate metabotropic receptor 5)
- HNF4A (hepatocyte nuclear factor 4 alpha)
- IFT81 (intraflagellar transport 81)
- ITGA2 (integrin subunit alpha 2)
- LAP3 (leucine aminopeptidase 3)
- LGI1 (leucine rich glioma inactivated 1)
- NPAS2 (neuronal PAS domain protein 2)
- NPHP4 (nephrocystin 4)
- NUDT7 (nudix hydrolase 7)
- PAPPA2 (pappalysin 2)
- PPIL2 (peptidylprolyl isomerase like 2)
- PRCP (prolylcarboxypeptidase)
- PSRC1 (proline and serine rich coiled-coil 1)
- PTPRK (protein tyrosine phosphatase receptor type K)
- RASGRF1 (Ras protein specific guanine nucleotide releasing factor 1)
- RETREG2 (reticulophagy regulator family member 2)
- SHTN1 (shootin 1)
- SLC5A6 (solute carrier family 5 member 6)
- SMYD3 (SET and MYND domain containing 3)
- TRAPPC3 (trafficking protein particle complex subunit 3)
- TRIM13 (tripartite motif containing 13)
- UBQLN2 (ubiquilin 2)
- UGDH (UDP-glucose 6-dehydrogenase)
- ZNF451 (zinc finger protein 451)

Down-regulated or lower (81):
AAK1 ABCA5 ABCA6 ADD3 AMIGO2 ANKRA2 ANP32E APOOL ASCL1 ATN1 ATP2A3 ATXN1 BAHCC1 BCAS3 BCLAF1 BCR BLOC1S1 BRD3OS C1RL CARMIL1 CCDC81 CD55 CFAP68 CLDN7 CTNND1
CTTN CYP2A6 DCAF8 DDX19A DOCK9 DTX2 EGFR EHD3 EPS8 FBLN5 FBXO5 FPGS FZR1 GDPD5 GUF1 HESX1 IFNW1 ISYNA1 ITGA10 ITGB3 KAT7 L1CAM LCOR LHX1 LMX1B
MARS1 MELK NPBWR2 NPR2 NR2E3 NR2F6 NRG1 NRIP3 PIP PIP4K2A PMP22 PNLIPRP2 PRLH PTK2B PTPRC PVALB PVR PWP1 PYY RAB11FIP2 RPN2 ST3GAL6 SYK TACC2 TFPI
XBP1 ZKSCAN4 ZNF10 ZNF821 ZNF862 ZNF91
